# RPS6KA5 knockdown 96h HA1E

Organism: Homo sapiens
Source: Enrichr library L1000 Kinase and GPCR Perturbations
Set type: genes differentially expressed after knockdown, knockout, mutation or overexpression of the named gene
Resource: https://clue.io/

Up-regulated or higher (300):
AAMP, ABHD11, ABHD18, ACADL, ACE2, ACOT7, ACVR2A, ADARB2, AHCYL2, AKIRIN2-AS1, AKR1A1, ALDH1A1, ANKHD1, AQP4, AQP8, ARHGAP28, ARMH3, ASCL1, ATOX1, ATP13A2, B9D1, B9D2, BBS1, BCKDHB, BMP8B,
BTK, BTN2A2, C11orf24, C14orf93, CASP10, CCDC170, CCDC33, CCDC87, CCL23, CCNG2, CDC20, CDH19, CEP250, CGA, CGREF1, CGRRF1, CHODL, CHRNA2, CHRNB4, CIB2, CIITA, CLEC16A, CLEC4E, CMTR1, CNOT4,
CNTFR, COASY, COL2A1, COLQ, COMMD9, COX10, COX6A1, CREBZF, CRHR1, CRK, CROCC, CTIF, CYB5R3, DCPH1, DDX5, DHCR7, DNASE2, DND1, DOCK5, DOCK9, DRC11, DUS4L, DZANK1, EBF2, EDNRB,
ELOVL6, EPB41, ESRRA, EVI5, EYA3, FASTKD4, FEV, FKRP, FMO4, FOXL1, FRK, FSTL3, FUT3, GABRG3, GAL3ST1, GAPDHS, GARNL3, GCM1, GFPT1, GFRA2, GIGYF2, GP5, GP9, GPA33, GPR107,
GPR135, GPR39, GRIP1, GRK1, GSN-AS1, GUCA2A, H1-2, H2AC13, H2AC14, H2AC4, H2BC10, H2BC11, H2BC6, H2BC7, HDLBP, HK1, HOXB8, HRC, HSPA9, IDE, IDI1, IFNA21, IHH, IKBKG, IL16,
IL17RC, IL22, IL5RA, INPP5J, IQSEC3, IRGC, ITGAX, JAM3, KAZN, KCNC1, KCNJ13, KEAP1, KIAA0319L, KIF25-AS1, KIR2DL1, KIRREL1, KLF17P1, KLK7, KRT75, KRTAP1-1, LAPTM4B, LCOR, LGALS2, LILRP2, LLPH,
LOC100507284, LOC282997, LOC730227, LRRC36, LTA4H, MAGEC1, MAGEC3, MAGEH1, MAK, MAP2K3, MAP3K20, MCPH1, MCTP2, METTL8, MIA3, MIP, MIPEP, MKRN3, MKRN7P, MPDU1, MRPL41, MRPS18C, MSL3, MTF1, MUSK,
MYBPC3, MYCL, NDUFB11, NEUROD4, NEUROG2, NFKB2, NIPSNAP1, NLGN3, NOS1, NR1I2, NR3C1, NSD3, NTRK1, OPRM1, OR7E156P, ORMDL2, OSBPL1A, PACRG, PAFAH1B2, PAX7, PCDHB11, PCYT1A, PDCD11, PDPK1, PEAK1,
PEX5L, PFKFB2, PGGT1B, PHLDB1, PIAS1, PIK3R2, PJA1, PLA2G3, PLA2G6, PLCD1, POLR1E, POU5F1B, PPEF2, PPIL6, PPWD1, PRDM5, PRPSAP1, PSMD8, PSORS1C2, PYY, RAB21, RAB40AL, RAD23A, RALGPS1, RAP1B,
RASAL2, RBMXL2, RENBP, RNF32, ROM1, RPL31, RPL7, RPL7A, RPS6, S1PR2, SATB1, SCAND1, SCGB1D1, SCN10A, SCNN1G, SCRT1, SFRP5, SIGLEC5, SIVA1, SLAMF1, SLC13A4, SLC18A2, SLC25A44, SLC30A4, SLC36A1,
SLC37A4, SLC43A1, SLC5A7, SLC67A1, SLC67A1-AS, SLC7A6, SLCO5A1, SMPD1, SNPH, SNTB2, ST20, ST3GAL4, STK10, STS, STX3, SYNJ2, SZT2, TACC1, TBC1D8B, TMCO1, TMSB10, TNFRSF14, TPH1, TRAF3IP2, TSKS,
TSPO2, TSSK1B, TTTY14, TUBAL3, TUT7, TWNK, UBE2D3, USP29, VARS1, VEGFD, VIP, VPS53, WAS, XYLB, YIPF5, ZBTB6, ZFP37, ZMPSTE24, ZNF419, ZNF443, ZNF556, ZNF592, ZNF778, ZNHIT2, ZZEF1

Down-regulated or lower (300):
ABCB11 ABCD4 ACTG2 ADCK2 ADGRE3 AFF2 AMH AMPD2 ANKZF1 ANXA11 AP3B2 APEX2 APOC1 ARHGAP1 ARHGEF17 ATP5PB ATRNL1 ATXN10 AUH AUNIP B4GALT2 BABAM1 BAP1 BBLN BCAS2
BCAT1 BCL2 BECN1 BRD4 BRIX1 BRSK2 C1orf116 C1orf21 C1R C5orf22 CASKIN2 CAV2 CD207 CD28 CD44 CD99 CDC25C CDK13 CDKL3 CENPE CENPU CEP164 CHM CHRNA6 CLBA1
CLEC2D CLEC4M CNIH4 COIL COPG1 CRHBP CRYAA CTH CTLA4 CUL4A CZIB DBN1 DCAKD DDAH2 DDT DDX1 DGKE DIAPH2 DIS3 DNAJC8 DNASE2B DNM3 DPH5 DPM1 E2F6
ECHDC1 EGLN2 EIF3J ENY2 EPB41L4A ESF1 EXOG EXOSC2 EXT1 FAM131B FAM149B1 FANCG FANCL FARSA FBXO24 FCGRT FETUB FHL1 FLAD1 FLJ11710 FLT1 FUBP1 GCFC2 GID4 GMEB1
GNAT1 GNRH1 GON4L GPATCH4 GPR32 GRB7 GREB1 GRTP1 GTF2B GTF3C3 GTSE1 GYG1 GZMH HDGFL3 HHAT HLA-F HOXD12 HOXD13 HPGD HS3ST2 HTR6 IFNA2 IGF2BP3 IGHV5-78 IQGAP1
ISLR ITGA4 ITGB3 ITPKB KCNK13 KCNK15 KCTD13 KIAA0040 KIAA0408 KIAA0513 KIFBP KLHDC8A KLHL24 KLHL3 KLK3 LAP3 LBR LHX1 LIG3 LINC00260 LOC100129250 LOC284244 LPAR4 LPL LRRC19
LRRC37A4P LRRC47 LYRM9 LZTS1 MAST3 MATK MAVS MCAT MCM6 MCMBP MCUB MFNG MKS1 MLLT1 MMP11 MMP27 MMRN1 MORF4L1 MRPL33 MRPS11 MRPS14 MRPS18B MSR1 MTERF3 MTMR6
MUS81 NAB2 NBL1 NCDN NEK2 NF1 NFASC NKAIN1 NOX4 NPHP1 NPR1 NRDE2 NUMB NVL NXT1 OBP2A OCLM OLR1 OR12D2 OSER1 PAGR1 PATZ1 PCGF1 PDS5B PEA15
PHF24 PHLPP2 PIGZ PILRB PLCB1 PLEKHM1 PLXNA2 POGK POLL PP14571 PPIA PPP1R12A PRDX2 PRUNE1 PSMA5 PSMD14 PTGS2 PXDN RAB26 RAB33A RAD51C RADX RAP2B RBMX RC3H2
RCOR1 RIOK2 RIPPLY3 RMDN3 RPL23A RPS10 RPS18 RPS23 RRP12 RUSF1 S100A4 SARS1 SCN1B SDC1 SF3A3 SHC1 SHC3 SLC5A4 SMAD9 SMIM2 SNAPC4 SORCS3 SPARC SPAST SRPX2
SSH1 SSTR1 ST18 STK3 STMN2 SULT4A1 SURF2 SUSD5 SVIL TAS2R7 TBC1D22B TBC1D8 TCL1B TDRD3 TFAM TIMELESS TMEM238L TMX4 TOE1 TPT1 TRAV8-3 TRBV10-2 TRIOBP TRPC6 TRPM8
TSPOAP1 TTC23 TTC31 TYW1 ULK2 UNC45A VPS13D VPS28 WARS1 WASF1 WBP11 WNT2B XRCC6 YBX3 ZBED4 ZFP2 ZKSCAN3 ZKSCAN4 ZNF174 ZNF407 ZNF41 ZNF593 ZNF814 ZSCAN32 ZYX
